# LJP006 HCC515 24H-GSK-2126458-0.37

Organism: Homo sapiens
Source: Enrichr library LINCS L1000 Chem Pert
Set type: genes differentially expressed after treatment with a drug or compound
Resource: https://clue.io/

Up-regulated or higher (135):
- A2M (alpha-2-macroglobulin)
- ABCC3 (ATP binding cassette subfamily C member 3)
- ABCG1 (ATP binding cassette subfamily G member 1)
- AHNAK (AHNAK nucleoprotein)
- AKAP9 (A-kinase anchoring protein 9)
- AKR1C1 (aldo-keto reductase family 1 member C1)
- AKR1C2 (aldo-keto reductase family 1 member C2)
- AKR1C3 (aldo-keto reductase family 1 member C3)
- ANXA4 (annexin A4)
- ATP2B1 (ATPase plasma membrane Ca2+ transporting 1)
- ATP5MC2 (ATP synthase membrane subunit c locus 2)
- ATP9A (ATPase phospholipid transporting 9A)
- BCAS1 (brain enriched myelin associated protein 1)
- BTG1 (BTG anti-proliferation factor 1)
- CAMLG (calcium modulating ligand)
- CBLB (Cbl proto-oncogene B)
- CCDC28A (coiled-coil domain containing 28A)
- CCNB1IP1 (cyclin B1 interacting protein 1)
- CCNG2 (cyclin G2)
- CD24 (CD24 molecule)
- CD55 (CD55 molecule (Cromer blood group))
- CD9 (CD9 molecule)
- CDK12 (cyclin dependent kinase 12)
- CDK19 (cyclin dependent kinase 19)
- CDK5RAP3 (CDK5 regulatory subunit associated protein 3)
- CEACAM6 (CEA cell adhesion molecule 6)
- CFB (complement factor B)
- CFD (complement factor D)
- CLDN10 (claudin 10)
- CP (ceruloplasmin)
- CXCL5 (C-X-C motif chemokine ligand 5)
- DNAJC12 (DnaJ heat shock protein family (Hsp40) member C12)
- EFNA1 (ephrin A1)
- EIF4B (eukaryotic translation initiation factor 4B)
- ENPP2 (ectonucleotide pyrophosphatase/phosphodiesterase 2)
- ERGIC3 (ERGIC and golgi 3)
- ETHE1 (ETHE1 persulfide dioxygenase)
- FGG (fibrinogen gamma chain)
- FKBP1B (FKBP prolyl isomerase 1B)
- FOXO4 (forkhead box O4)
- FXR1 (FMR1 autosomal homolog 1)
- GABARAPL1 (GABA type A receptor associated protein like 1)
- GATA2 (GATA binding protein 2)
- GLUL (glutamate-ammonia ligase)
- GOLGA8H (golgin A8 family member H)
- GOLGB1 (golgin B1)
- GRN (granulin precursor)
- GSDMB (gasdermin B)
- GSN (gelsolin)
- H2AC6 (H2A clustered histone 6)
- H2BC5 (H2B clustered histone 5)
- HBP1 (HMG-box transcription factor 1)
- HEBP1 (heme binding protein 1)
- HEY1 (hes related family bHLH transcription factor with YRPW motif 1)
- HNMT (histamine N-methyltransferase)
- IGBP1 (immunoglobulin binding protein 1)
- ISG20 (interferon stimulated exonuclease gene 20)
- ITGB4 (integrin subunit beta 4)
- IVNS1ABP (influenza virus NS1A binding protein)
- JUP (junction plakoglobin)
- KLF6 (KLF transcription factor 6)
- KLHL24 (kelch like family member 24)
- LAMB2 (laminin subunit beta 2)
- LETMD1 (LETM1 domain containing 1)
- LGALS3 (galectin 3)
- LXN (latexin)
- MAGED2 (MAGE family member D2)
- MAOA (monoamine oxidase A)
- MME (membrane metalloendopeptidase)
- MTSS1 (MTSS I-BAR domain containing 1)
- MUC1 (mucin 1, cell surface associated)
- MUC5B (mucin 5B, oligomeric mucus/gel-forming)
- MXI1 (MAX interactor 1, dimerization protein)
- NCK1 (NCK adaptor protein 1)
- NDRG1 (N-myc downstream regulated 1)
- NFE2L1 (NFE2 like bZIP transcription factor 1)
- NOP53 (NOP53 ribosome biogenesis factor)
- NR3C1 (nuclear receptor subfamily 3 group C member 1)
- NUPR1 (nuclear protein 1, transcriptional regulator)
- ORAI3 (ORAI calcium release-activated calcium modulator 3)
- PCBP2 (poly(rC) binding protein 2)
- PDGFD (platelet derived growth factor D)
- PDZK1IP1 (PDZK1 interacting protein 1)
- PGLS (6-phosphogluconolactonase)
- PIK3IP1 (phosphoinositide-3-kinase interacting protein 1)
- PLPP3 (phospholipid phosphatase 3)
- PLXND1 (plexin D1)
- POLD4 (DNA polymerase delta 4, accessory subunit)
- POLR1D (RNA polymerase I and III subunit D)
- RAB13 (RAB13, member RAS oncogene family)
- RAB31 (RAB31, member RAS oncogene family)
- RALGDS (ral guanine nucleotide dissociation stimulator)
- RAP1GAP (RAP1 GTPase activating protein)
- RGL2 (ral guanine nucleotide dissociation stimulator like 2)
- RNASE4 (ribonuclease A family member 4)
- RPL31 (ribosomal protein L31)
- RPL36 (ribosomal protein L36)
- RSRP1 (arginine and serine rich protein 1)
- S100P (S100 calcium binding protein P)
- SAT1 (spermidine/spermine N1-acetyltransferase 1)
- SCNN1A (sodium channel epithelial 1 subunit alpha)
- SELENBP1 (selenium binding protein 1)
- SELENOP (selenoprotein P)
- SERPINF1 (serpin family F member 1)
- SH3BGRL (SH3 domain binding glutamate rich protein like)
- SLC25A6 (solute carrier family 25 member 6)
- SLC39A6 (solute carrier family 39 member 6)
- SMAD3 (SMAD family member 3)
- SMPDL3A (sphingomyelin phosphodiesterase acid like 3A)
- SNHG32 (small nucleolar RNA host gene 32)
- SPAG9 (sperm associated antigen 9)
- SPATA20 (spermatogenesis associated 20)
- ST3GAL5 (ST3 beta-galactoside alpha-2,3-sialyltransferase 5)
- ST6GALNAC2 (ST6 N-acetylgalactosaminide alpha-2,6-sialyltransferase 2)
- STC1 (stanniocalcin 1)
- STX1A (syntaxin 1A)
- SULT1A1 (sulfotransferase family 1A member 1)
- TCF7L2 (transcription factor 7 like 2)
- TCTA (T cell leukemia translocation altered)
- TFPI (tissue factor pathway inhibitor)
- THSD7A (thrombospondin type 1 domain containing 7A)
- TNFSF10 (TNF superfamily member 10)
- TOM1L1 (target of myb1 like 1 membrane trafficking protein)
- TPP1 (tripeptidyl peptidase 1)
- TRIB2 (tribbles pseudokinase 2)
- TSC22D1 (TSC22 domain family member 1)
- TSC22D3 (TSC22 domain family member 3)
- TSPAN4 (tetraspanin 4)
- TXNIP (thioredoxin interacting protein)
- VPS51 (VPS51 subunit of GARP complex)
- WDR45 (WD repeat domain 45)
- WDTC1 (WD and tetratricopeptide repeats 1)
- YBX3 (Y-box binding protein 3)
- ZNF277 (zinc finger protein 277)
- ZNF91 (zinc finger protein 91)

Down-regulated or lower (127):
CSE1L, MYBL2, CYCS, MSH2, SLN, PRC1, SRSF7, ELAVL1, EED, MELK, RRM2, CCNE2, EXO1, CCND2, BARD1, CDC25A, TRIP13, TFDP1, CCL2, TFRC, PLA2G2A, EZH2, SYNM, MCM4, MCM3,
GINS2, TYMS, MCM10, MYLK, MCM5, NCAPG2, APOBEC3B, TMEM158, PAICS, CDC6, IL32, TMPO, SKP2, ALDH1A3, CTPS1, NUP93, UCHL5, KPNA2, NOLC1, TAGLN, GAL, GINS1, CCND1, PCNA, RAD54L,
USP1, ZWINT, TUBG1, CDC7, AK4, RCAN1, GLIPR1, TIMELESS, ATAD2, ASF1B, RFC5, ITM2A, TACC3, CAVIN1, RFC2, LIG1, ORC6, BUB1, TK1, KIF18B, SRM, POLR3K, FOSL1, CNN3, VRK1,
TLCD3A, CADM1, HSPA14, SNRNP25, SERPINE2, PAQR4, KIF20A, PSPH, CCNF, DNAJC9, FEN1, PLOD2, TUBA4A, FABP5, EREG, DTL, BIRC5, PLAC8, HELLS, RAD51, H2AX, CENPU, CCNA2, USP6NL, HNRNPAB,
DDIT4, CEP55, SPDL1, LMNB1, MCM6, NLRP2, FANCI, GBP1, EIF5A, NCAPD3, ESPL1, CENPA, BRCA1, LTF, COL5A1, AURKA, RFC3, SHCBP1, IGFBP3, MLLT11, MCM2, PSMG1, EIF4E, DDX21, RFC4,
CDK1, PSME3
